Organism: Homo sapiens
Source: Harmonizome dataset CM4AI KOLF21J CRISPRi Gene Perturbation Atlas
Set type: gene perturbation
Association: gene-gene perturbation associations by differential expression of gene A following perturbation of gene B
Measurement: gene expression by RNA-seq

Increased expression (234):
GJA3, LYVE1, RSPO3, SLC30A2, DEPP1, GABRA6, PBOV1, FAM221B, RAPSN, GFPT2, SLC15A5, NDST2, PLIN1, SIX2, HLX, SRPRA, CST11, RASL10A, SLC6A1, CHRND, MS4A4A, SDR9C7, TDRD6, DYNLT4, PMCH,
CIBAR2, DGKH, CCDC87, GALK2, SCIN, POU2AF2, TMEM184A, CD33, P4HTM, SLC22A7, KCNU1, LCN12, CD68, ACP4, SIRAL2, HBZ, TBATA, AIRE, MAS1, PRR29, CACNG3, TAF9B, OOSP1, PTH, C7,
ALG10B, SPDYC, RASAL3, C1QTNF9, SLAMF1, GZMM, FGFBP2, LRRC73, CNTN6, CEACAM5, GRID2, ST6GALNAC2, XKR3, OR52E5, GPR37L1, FAM228A, GATA5, SLC22A8, ROPN1L, NHLRC1, TMEM98, PCDHA1, IL36G, GLP2R, RAET1G,
FABP9, PDILT, GPR4, NTRK2, TUBA3E, MAGEB1, DMTF1, IL6, HPSE, CXCL16, SPMIP7, FCGR2B, GOLGA6L4, OR8D4, BICD1, WNT11, TSSK4, KRT13, PCP2, TPSG1, LRRIQ3, C2orf66, KLHL41, SLC7A9, H2BK1,
PRM1, SPINK9, PAGE4, GLOD5, LRTM2, GBA3, NGB, PDCL2, TASP1, LRRC46, KCNK3, KCNK7, CLIC5, IGFBP1, MAN2A1, SMPX, DRD5, CLEC9A, DMRT3, VAV1, CIMIP1, PGR, NKX6-2, SERPINB7, KCNA1,
SMPD1, CFH, ANKRD55, PRR35, DENND2A, RUMY3, VWA3B, RRH, IL40, KCNN4, RGCC, DSP, RICTOR, HK3, SAMHD1, ZNF474, TGM7, C4BPA, OR52P1, MAGEA12, FOXP3, GCM2, CLCA1, LRRC74B, CTXND1,
PLGLB2, PSORS1C1, DDX4, SRARP, TCF21, HSPB9, POU3F2, MEPCE, KCNC2, TMEM8B, OXER1, GPR17, AMER2, PADI1, CYP19A1, SMIM31, CPB1, ZNF593OS, C4orf51, CD177, GRIN2C, CMPK1, LRRC75A, UBE4B, FBXL22,
SERPIND1, ZNF446, ZNF317, CAMSAP2, NOPCHAP1, MCU, RAB11FIP1, MSANTD2, PPP2R5C, CEP43, ODF2, PODNL1, TAS1R1, SYT14, MRPL4, SOX21, PEG10, MST1R, FKBPL, PTPRU, ZNF808, ZSCAN9, SHPK, LPCAT1, SAMSN1,
PRRC2A, TBC1D7-LOC100130357, THUMPD2, STK33, BICRAL, PTPN6, KIF14, HAUS4, ANKRD13C, BRSK2, SEZ6, GABRR3, CTSA, DNAH5, COL4A1, MVP, ZNF235, TJP2, PLEKHA4, TP53I3, CPEB2, INCENP, THEM6, HAP1, MAP2K5-DT,
RILP, KALRN, CLEC11A, ANK3, MED13, COL25A1, ZSCAN12, MCF2, PPP1R3E

Decreased expression (126):
- LOC107986837 (uncharacterized LOC107986837)
- SEMA6C (semaphorin 6C)
- VSTM2B (V-set and transmembrane domain containing 2B)
- ARID3A (AT-rich interaction domain 3A)
- LBP (lipopolysaccharide binding protein)
- GPR21 (G protein-coupled receptor 21)
- THRSP (thyroid hormone responsive)
- PTGER4 (prostaglandin E receptor 4)
- NPIPA8 (nuclear pore complex interacting protein family member A8)
- ACOT12 (acyl-CoA thioesterase 12)
- GALR3 (galanin receptor 3)
- TPPP (tubulin polymerization promoting protein)
- SPON2 (spondin 2)
- LHX1 (LIM homeobox 1)
- MS4A12 (membrane spanning 4-domains A12)
- SLC6A2 (solute carrier family 6 member 2)
- CD96 (CD96 molecule)
- PRB2 (proline rich protein BstNI subfamily 2)
- FAM240C (family with sequence similarity 240 member C)
- CCDC163 (CCDC163 homolog)
- CLDN15 (claudin 15)
- SPC25 (SPC25 component of NDC80 kinetochore complex)
- PXDC1 (PX domain containing 1)
- WNT9B (Wnt family member 9B)
- FOXI3 (forkhead box I3)
- KCNT1 (potassium sodium-activated channel subfamily T member 1)
- SCRT2 (scratch family transcriptional repressor 2)
- CATSPER3 (cation channel sperm associated 3)
- LDHAL6A (lactate dehydrogenase A like 6A)
- CLDN5 (claudin 5)
- CFAP99 (cilia and flagella associated protein 99)
- ARL5C (ARF like GTPase 5C)
- ADAM21 (ADAM metallopeptidase domain 21)
- ABHD3 (abhydrolase domain containing 3, phospholipase)
- DAPK1 (death associated protein kinase 1)
- FBXO40 (F-box protein 40)
- ALKBH1 (alkB homolog 1, histone H2A dioxygenase)
- MAGEB17 (MAGE family member B17)
- FMO1 (flavin containing dimethylaniline monoxygenase 1)
- APBB3 (amyloid beta precursor protein binding family B member 3)
- RNFT2 (ring finger protein, transmembrane 2)
- BTNL2 (butyrophilin like 2)
- MYO3B (myosin IIIB)
- RSL1D1 (ribosomal L1 domain containing 1)
- PRPH2 (peripherin 2)
- AHRR (aryl hydrocarbon receptor repressor)
- BCL3 (BCL3 transcription coactivator)
- SHISA8 (shisa family member 8)
- MSMP (microseminoprotein, prostate associated)
- EFCC1 (EF-hand and coiled-coil domain containing 1)
- LMBR1L (limb development membrane protein 1 like)
- MRPS9 (mitochondrial ribosomal protein S9)
- FYRD1 (FYRN and FYRC domains INO80 complex interactor 1)
- MMADHC (metabolism of cobalamin associated D)
- INA (internexin neuronal intermediate filament protein alpha)
- ADRA1D (adrenoceptor alpha 1D)
- NOS2 (nitric oxide synthase 2)
- ZNF723 (zinc finger protein 723)
- RLN2 (relaxin 2)
- ALG12 (ALG12 alpha-1,6-mannosyltransferase)
- CAMLG (calcium modulating ligand)
- MAPRE1 (microtubule associated protein RP/EB family member 1)
- SYT11 (synaptotagmin 11)
- PYGM (glycogen phosphorylase, muscle associated)
- ZSCAN5A (zinc finger and SCAN domain containing 5A)
- VCX3B (variable charge X-linked 3B)
- BRICD5 (BRICHOS domain containing 5)
- TIA1 (TIA1 cytotoxic granule associated RNA binding protein)
- EGLN1 (egl-9 family hypoxia inducible factor 1)
- ZCCHC2 (zinc finger CCHC-type containing 2)
- PLPPR5 (phospholipid phosphatase related 5)
- PDLIM1 (PDZ and LIM domain 1)
- CRB2 (crumbs cell polarity complex component 2)
- CARS1 (cysteinyl-tRNA synthetase 1)
- ARHGAP17 (Rho GTPase activating protein 17)
- NUTF2 (nuclear transport factor 2)
- RETREG2 (reticulophagy regulator family member 2)
- RCC2 (regulator of chromosome condensation 2)
- C5 (complement C5)
- CETN2 (centrin 2)
- RPL7A (ribosomal protein L7a)
- TRIM5 (tripartite motif containing 5)
- DNAJC21 (DnaJ heat shock protein family (Hsp40) member C21)
- UQCC6 (ubiquinol-cytochrome c reductase complex assembly factor 6)
- SRSF2 (serine and arginine rich splicing factor 2)
- STX1B (syntaxin 1B)
- PPDPF (pancreatic progenitor cell differentiation and proliferation factor)
- TAGLN (transgelin)
- TLR2 (toll like receptor 2)
- FLACC1 (flagellum associated containing coiled-coil domains 1)
- MPZL2 (myelin protein zero like 2)
- ZNF471 (zinc finger protein 471)
- CENATAC (centrosomal AT-AC splicing factor)
- PCDHA4 (protocadherin alpha 4)
- CEP57 (centrosomal protein 57)
- C1orf50 (chromosome 1 open reading frame 50)
- PKHD1 (PKHD1 ciliary IPT domain containing fibrocystin/polyductin)
- CCND2 (cyclin D2)
- RTN3 (reticulon 3)
- RPLP0 (ribosomal protein lateral stalk subunit P0)
- AKAP8L (A-kinase anchoring protein 8 like)
- UROS (uroporphyrinogen III synthase)
- ZKSCAN2 (zinc finger with KRAB and SCAN domains 2)
- HSP90AA1 (heat shock protein 90 alpha family class A member 1)
- DTD2 (D-aminoacyl-tRNA deacylase 2)
- CNTN2 (contactin 2)
- CEP152 (centrosomal protein 152)
- NDRG2 (NDRG family member 2)
- TUBA4B (tubulin alpha 4b)
- SELENOM (selenoprotein M)
- BEND6 (BEN domain containing 6)
- SLC16A4 (solute carrier family 16 member 4)
- PGM2L1 (phosphoglucomutase 2 like 1)
- KLHL13 (kelch like family member 13)
- NAALADL2 (N-acetylated alpha-linked acidic dipeptidase like 2)
- GLRX2 (glutaredoxin 2)
- SREBF1 (sterol regulatory element binding transcription factor 1)
- SLC25A6 (solute carrier family 25 member 6)
- POLR3B (RNA polymerase III subunit B)
- CALD1 (caldesmon 1)
- GCNT7 (glucosaminyl (N-acetyl) transferase family member 7)
- CDC50A (cell division cycle 50 P4-ATPase accessory subunit A)
- TIPE3 (TNF alpha induced protein 8 like 3)
- CCDC124 (coiled-coil domain containing 124)
- RPA3 (replication protein A3)
- CCDC141 (coiled-coil domain containing 141)

Gene list: FOXF2
forkhead box F2. FOXF2 encodes forkhead box F2, one of many human homologues of the Drosophila melanogaster transcription factor forkhead. FOXF2 is expressed in lung and placenta, and has been shown to transcriptionally activate several lung-specific genes. [provided by RefSeq, Jul 2008] (NCBI Entrez Gene Database, 2295)
